Set: CLEC4G
Species: Homo sapiens
Database: Enrichr library LINCS L1000 CRISPR KO Consensus Sigs
Set type: genes differentially expressed after knockdown, knockout, mutation or overexpression of the named gene
Resource: https://maayanlab.cloud/sigcom-lincs/#/Download

Up-regulated or higher (242):
ABCA1, ABCA8, ACAA1, ACTA2, ACTG2, ADD3, ADGRL2, ADH1B, ADH1C, AHCY, AK4, AKAP12, AKIRIN1, AKR1C2, ALB, ALDH1A3, ALDOA, ALDOB, ANK2, ANXA3, ANXA6, AOX1, AQP3, ARPC1B, ASCL1,
ASS1, ATIC, AZIN1, BAX, BEX1, BMP4, BST2, C7, CARHSP1, CCN2, CCNG1, CDH1, CEBPD, CELSR2, CES1, CFI, CHD7, CHFR, CHL1, CHRDL1, CNN1, COG7, COL14A1, COL6A3, COL9A3,
COLEC11, COX4I1, COX5A, CRABP1, CREB3L1, CRELD2, CRK, CTSG, CXCL12, CXCL14, CXCL8, CYBA, DAXX, DCN, DDB2, DDX21, DEFB1, DHRS3, DHTKD1, DKK1, DKK3, DUSP3, EIF5A, ELOVL2, EMP2,
ERAP2, ERP44, FAIM, FAM171A1, FAM222B, FBLN5, FEZ1, FHL1, FILIP1L, FKBP10, FLRT3, FMO2, FOS, G0S2, GABRP, GLDC, GNAS, GPI, GPM6B, GPX2, GREB1, GSTM3, HAL, HERC5, HERC6,
HOMER1, HPD, HSPA5, HSPD1, IDH2, IFI27, IFI44L, IFI6, IFIT1, IFIT3, IFITM1, IFRD2, INAVA, ISG15, ISG20, JADE2, KCNJ16, KLF6, KRT23, KYNU, L1CAM, LAMB1, LCN2, LGALS3BP, LGMN,
LITAF, LRRFIP1, LRRN3, LTB, MAPRE2, MGP, MKNK2, MMP7, MT1E, MT1F, MT1H, MT1HL1, MT2A, MUC5AC, MVP, MX1, MX2, MYH11, NCOA3, NEBL, NELL2, NES, NMI, NOLC1, NPY1R,
NR2F2, OAS1, OLFM1, OLFML3, OPHN1, ORM1, OSBPL9, P2RX5, PABPC4, PADI2, PAH, PBX3, PCDH9, PCM1, PCOLCE, PCSK1N, PDGFRA, PDIA3, PEBP1, PEG3, PHLDA1, PIK3CD, PIPOX, PLAC8, PLLP,
PLN, POLR2I, POSTN, PROM1, PSMA7, PTGER4, PTGES, PTGIS, PTPRN2, PTX3, RARRES1, RBMS1, RBP1, RBP4, RCN1, RELN, RET, RGS4, RIPK2, RNASET2, ROBO1, RRAGD, S100A10, S100A7, S100P,
SEMA3B, SERPINA3, SERPINA5, SERPINF1, SEZ6L2, SFRP1, SLC16A2, SLC2A10, SLC4A4, SLC5A6, SLPI, SOBP, SORBS1, SORD, SP100, SP110, SRPX, SRPX2, SYK, TBX2, TCF7, TCN1, TF, TFF1, TFPI,
TGFBR3, THBS1, THBS2, TKT, TMEM47, TPBG, TRAF4, TRIM14, TSPYL5, UMOD, VNN1, WASHC4, WFDC1, XAF1, ZIC1, ZMAT3, ZNF91

Down-regulated or lower (246):
CD40 PRMT3 APOD SLC2A5 STXBP2 ZBED2 DAB2 TNFRSF17 TSPAN13 KIAA0930 SLC38A6 TNK2 FTH1 EIF1AY ATP6V1D SPTSSA CLCN3 MALL PFKM TNS3 FPR3 CHI3L1 RIT1 RHOA CTSZ
RNASE1 RXRA KRT14 MYOF NUSAP1 ZNF395 GTF2A2 POP4 SLC1A3 CYB5A CKS2 CXCL11 CLIC2 RIN2 B4GALT3 RAB38 CHN1 FIS1 GNG10 WDR7 TCEAL9 KCTD5 GNA11 TPST2 NCSTN
COMMD3 C1QB SELENOP TCF4 OGT EVI2A PDGFC NDP MAOA TENT4A SDHAF3 EMP3 CD86 RGS13 IL18 CD163 CDK2AP1 EHF CCNG2 DEPP1 SGMS1 AKR1B1 CCL13 KRT15 DESI2
RNF19B BTK SLC7A8 FGFR3 ENPP2 GJA1 NNMT DGCR2 RHOB COL4A5 MAGEA6 SLC39A6 CLDND1 MLLT11 FAM117A FBXO11 PCK1 RGCC HOPX BSG CKB FOCAD DUSP14 CCNB2 TMEM134
CTNND1 SPRED2 PTH2R SFTPB LRP12 MET EML3 ANGPT2 GRIA2 RPS5 MTCL1 CPSF4 C1QA ESM1 RBX1 PAIP1 CPB1 PAXIP1 SPINT2 NNT EZH2 HMG20B MEST CLIC4 PGF
TUBB4A STAB1 SLC6A8 CAV1 SPARCL1 CASP2 FCGR2C CDKN2A TYMS PRDX4 EMX2 PMP22 IPO13 HIC2 MAGEA3 TSPAN12 ITGAM LILRB4 APOLD1 EXPH5 MAGED1 P4HTM RAB33A CKAP2 SMYD3
NOVA1 MAP7 APLP2 FAM3C CREB1 RHEB SH3BGRL ANGPTL4 YWHAE HMGXB4 TGFB1 TFF3 CFTR PLA2G7 TPD52 FOLR1 ST18 CA12 ORC1 FCER1G JCHAIN MAGEB2 TPSB2 MYB FBN2
KRT18 ATG4A PBK EIF2AK1 COXFA4L2 SI DUSP10 PEA15 TFEC RACGAP1 DLG1 HOXB6 UGT8 CENPU ALOX5AP PTGS2 KRAS ADAM9 CXCL10 CDKN3 MYO1D TOP2A SHC1 MMP1 MMP13
ITGA6 CXCL9 TESMIN EREG HDDC2 ARNT2 WT1 TMPRSS3 KDM5D STAP1 TPSAB1 CLU PDP1 CD9 PXN DPM3 HMGB3 NIT1 ALOX5 SOCS1 NXT2 CCN3 TRIO VSIG4 CDC42BPB
NXN CLCA2 FAM13A TMSB15A TMEM106C TLN1 UAP1 GPX1 ABCG1 PSMD3 DYNLT1 CENPT NGDN CEBPA AP5M1 SSX1 CD320 PMF1 CXCL13 PSMD10 ABCC4
